Organism: Homo sapiens
Source: Enrichr library LINCS L1000 Chem Pert
Set type: genes differentially expressed after treatment with a drug or compound
Resource: https://clue.io/

Up-regulated or higher (44):
- ECM1 (extracellular matrix protein 1)
- TENT5A (terminal nucleotidyltransferase 5A)
- ADD3 (adducin 3)
- PFKP (phosphofructokinase, platelet)
- HSPA8 (heat shock protein family A (Hsp70) member 8)
- MITF (melanocyte inducing transcription factor)
- BACE2 (beta-secretase 2)
- COL4A5 (collagen type IV alpha 5 chain)
- GPRC5B (G protein-coupled receptor class C group 5 member B)
- GLIPR1 (GLI pathogenesis related 1)
- PLK1 (polo like kinase 1)
- LIMCH1 (LIM and calponin homology domains 1)
- IRS2 (insulin receptor substrate 2)
- H2BC12 (H2B clustered histone 12)
- CDC20 (cell division cycle 20)
- KRT17 (keratin 17)
- COL11A1 (collagen type XI alpha 1 chain)
- SLC39A6 (solute carrier family 39 member 6)
- POSTN (periostin)
- MAP7 (microtubule associated protein 7)
- MT1F (metallothionein 1F)
- CBR3 (carbonyl reductase 3)
- H2BC12L (H2B clustered histone 12 like)
- PIP (prolactin induced protein)
- MT1H (metallothionein 1H)
- BASP1 (brain abundant membrane attached signal protein 1)
- MT1E (metallothionein 1E)
- SPOCK1 (SPARC (osteonectin), cwcv and kazal like domains proteoglycan 1)
- H2BC7 (H2B clustered histone 7)
- CYB5R2 (cytochrome b5 reductase 2)
- YWHAZ (tyrosine 3-monooxygenase/tryptophan 5-monooxygenase activation protein zeta)
- DAB2 (DAB adaptor protein 2)
- MT1G (metallothionein 1G)
- PPP3CA (protein phosphatase 3 catalytic subunit alpha)
- TJP2 (tight junction protein 2)
- PCSK1 (proprotein convertase subtilisin/kexin type 1)
- TRPS1 (transcriptional repressor GATA binding 1)
- AURKA (aurora kinase A)
- GATA3 (GATA binding protein 3)
- TWIST1 (twist family bHLH transcription factor 1)
- MTSS1 (MTSS I-BAR domain containing 1)
- GRIA2 (glutamate ionotropic receptor AMPA type subunit 2)
- VNN1 (vanin 1)
- SERPINI1 (serpin family I member 1)

Down-regulated or lower (65):
- PLAC8 (placenta associated 8)
- IGFBP4 (insulin like growth factor binding protein 4)
- MZB1 (marginal zone B and B1 cell specific protein)
- ASNS (asparagine synthetase (glutamine-hydrolyzing))
- UBE2A (ubiquitin conjugating enzyme E2 A)
- OLFML3 (olfactomedin like 3)
- SRGN (serglycin)
- EFEMP1 (EGF-like fibulin extracellular matrix protein 1)
- IL1R1 (interleukin 1 receptor type 1)
- GATM (glycine amidinotransferase)
- KRT13 (keratin 13)
- KDM5D (lysine demethylase 5D)
- CCL20 (C-C motif chemokine ligand 20)
- CD200 (CD200 molecule)
- EIF1AY (eukaryotic translation initiation factor 1A Y-linked)
- TF (transferrin)
- G0S2 (G0/G1 switch 2)
- FRZB (frizzled related protein)
- IFI44 (interferon induced protein 44)
- RAB31 (RAB31, member RAS oncogene family)
- SPON2 (spondin 2)
- GAS2 (growth arrest specific 2)
- CEACAM6 (CEA cell adhesion molecule 6)
- SCD (stearoyl-CoA desaturase)
- PKIA (cAMP-dependent protein kinase inhibitor alpha)
- ALDH2 (aldehyde dehydrogenase 2 family member)
- HILPDA (hypoxia inducible lipid droplet associated)
- ALDH3A1 (aldehyde dehydrogenase 3 family member A1)
- CXCL12 (C-X-C motif chemokine ligand 12)
- MAGED1 (MAGE family member D1)
- JCHAIN (joining chain of multimeric IgA and IgM)
- LTA4H (leukotriene A4 hydrolase)
- GTPBP8 (GTP binding protein 8)
- IGL (immunoglobulin lambda locus)
- SELENBP1 (selenium binding protein 1)
- FMO3 (flavin containing dimethylaniline monoxygenase 3)
- ARG1 (arginase 1)
- PPP1R3C (protein phosphatase 1 regulatory subunit 3C)
- EMP1 (epithelial membrane protein 1)
- CDK1 (cyclin dependent kinase 1)
- IGFBP5 (insulin like growth factor binding protein 5)
- FGG (fibrinogen gamma chain)
- MYC (MYC proto-oncogene, bHLH transcription factor)
- RARRES2 (retinoic acid receptor responder 2)
- AREG (amphiregulin)
- DDX3Y (DEAD-box helicase 3 Y-linked)
- HBB (hemoglobin subunit beta)
- STEAP1 (STEAP family member 1)
- AKR1B10 (aldo-keto reductase family 1 member B10)
- RNASE4 (ribonuclease A family member 4)
- ITM2A (integral membrane protein 2A)
- TOPBP1 (DNA topoisomerase II binding protein 1)
- FXYD2 (FXYD domain containing ion transport regulator 2)
- TSPAN6 (tetraspanin 6)
- CEACAM5 (CEA cell adhesion molecule 5)
- CFH (complement factor H)
- RRAGD (Ras related GTP binding D)
- TOP2A (DNA topoisomerase II alpha)
- SUB1 (SUB1 regulator of transcription)
- NOTCH3 (notch receptor 3)
- UBE2C (ubiquitin conjugating enzyme E2 C)
- IGFBP2 (insulin like growth factor binding protein 2)
- VWF (von Willebrand factor)
- SPINK1 (serine peptidase inhibitor Kazal type 1)
- KRT4 (keratin 4)

Set: LJP006 HEPG2 24H-BI-2536-0.04
